K784-3187
Homo sapiens, Enrichr library LINCS L1000 Chem Pert Consensus Sigs

Set type: genes differentially expressed after treatment with a drug or compound
Resource: https://maayanlab.cloud/sigcom-lincs/#/Download

Up-regulated or higher (245):
ABCB6, ABCC1, ABCG2, ABHD4, ACAN, ADM, AGAP1, AGO2, AKR1B10, AKR1C1, AKR1C2, AKR1C3, ALDH3A1, AMDHD2, AQP3, ARC, ARHGEF2, ASNS, ASS1, ATF3, ATF4, ATP2B1, AVPI1, BAG3, BCAT1,
BMP6, BMP7, BRD4, BTG1, BTG3, CACYBP, CBR3, CBS, CD163, CD55, CDKN1A, CEBPB, CEBPG, CES1, CHAC1, CHORDC1, CLGN, COL9A2, COXFA4L2, CPT1A, CRISP3, CSTB, CTH, CTSL, CXCL2,
CXCL3, CXCL8, CYB5R1, CYP1B1, CYP4F11, DDIT3, DDIT4, DEFB4A, DLX5, DNAJA1, DNAJB1, DNAJB2, DNAJB4, DNAJB9, DSG3, DSP, DUSP2, DUSP5, ECPAS, EGR1, EMC3, EMP1, EPHX1, EYA2, FADS1,
FKBP11, FOS, FOSB, FOSL1, FOSL2, FTH1, FZD10, G6PD, GAB2, GABARAPL1, GABPB1, GADD45A, GAREM1, GCLC, GCLM, GDF15, GLA, GOT1, GPM6B, GPX2, GSR, GTPBP2, HERPUD1, HK2, HLA-DQA1,
HMGA1, HMOX1, HSPA1A, HSPA5, HSPA6, HSPA8, HSPB8, HSPD1, HSPH1, HTATIP2, IER3, IER5, IFRD1, IGF1R, IL6, ISG20, JMJD6, JUN, JUNB, JUND, KCMF1, KDM3A, KDM5D, KEAP1, KIF14,
KLF2, KLF4, KLF6, KLHL21, KLHL24, KRAS, KRT14, KRT16, KRT17, KRT5, KRT6A, KRT6B, KYNU, LAMB3, LRP10, LTBR, LYPD3, MAFB, MAFF, MAFG, MAP1LC3B, MAP7, MAST4, ME1, MLLT11,
MMP13, MMP3, MSLN, MSX1, MT1M, MTHFD2, MXD1, MXI1, NAMPT, NDRG1, NEFM, NMRK1, NOTCH3, NPC1, NQO1, NQO2, NRCAM, NTRK2, NUPR1, ODC1, OSGIN1, P4HA2, PCDH9, PCOLCE2, PDLIM4,
PENK, PERP, PFKFB3, PFKP, PGD, PHLDA1, PHLDA2, PI3, PIR, PKP1, PLIN2, PLPP3, POPDC3, PPP1R15A, PTX3, RBMS1, RGCC, RSRC2, S100A2, S100A7, S100A9, S100P, SAT1, SCD, SERPINB2,
SERPINB5, SERPINH1, SFN, SLC16A6, SLC2A1, SLC3A2, SLC48A1, SLC7A1, SLC7A11, SLC7A5, SMAD3, SMAP1, SMOX, SPRR2B, SPRR3, SQSTM1, STC1, STC2, TACC2, TALDO1, TENT5A, TGFBI, THBD, TMEM268, TNFAIP6,
TRIB3, TRIM16, TRIM29, TSC22D3, TSKU, TXN, TXNRD1, TYMP, UCHL1, UGDH, UPP1, VEGFA, WBP2, WDR45, XBP1, XPOT, YBX3, ZC3H12A, ZFP36, ZNF423

Down-regulated or lower (247):
ABCD3, ABHD10, ACSF2, ACTG2, ADARB1, ADD3, ADH1B, ADO, ADRB2, ALOX5, AMIGO2, ANOS1, ANXA3, ANXA6, AOC3, APMAP, ARHGAP29, ARHGDIB, ARHGEF3, ARL3, ARL6IP5, ARMCX2, ASRGL1, ATP10D, B4GAT1,
BAD, BCHE, BIRC5, BMI1, BST2, C3, C7, CALD1, CAMK2N1, CAPG, CAV1, CCDC28B, CCNA2, CCNB2, CCND2, CCNF, CCR7, CD200, CDC20, CDC42EP3, CDCA4, CDH2, CDH6, CDK1, CEACAM1,
CFI, CHCHD7, CHIT1, CHN2, CILP, CITED2, CNN3, COA1, COG2, COL1A2, COPS4, CPB1, CPOX, CROT, CRYBG1, CTSC, CTSH, CYB5A, CYP3A5, DAPK1, DCPH1, DHRS2, DKK3, DLGAP5, DNAAF2,
DPYSL3, EFEMP1, ERLIN2, F2R, FASTKD3, FBLN5, FBXO3, FBXO5, FEN1, FHL1, FILIP1L, FKBP1B, FSTL1, FTO, G3BP1, GAS1, GATM, GEMIN2, GINS1, GPM6A, GSTM3, HES1, HLTF, HMG20B, HMGN4,
HOPX, HOXA10, HOXA5, HOXC6, HPGD, HS3ST1, IFI16, IFIT1, IFITM1, IFITM2, IFITM3, IL1RAP, IMP3, IQGAP2, ITGA4, JAM3, JPT1, KANK2, KCNN2, KCTD12, KIF20A, KIF2C, LAMB1, LBH, LDHB,
LEF1, LGALS1, LGALS3BP, LIMA1, LIPA, LMNB1, LMO2, LPXN, LRRC17, LRRN3, LSM1, LSM5, LTA4H, LUM, MAD2L1, MAGED1, MARCKSL1, MEIS2, MFAP4, MGP, MNDA, MRPL17, MXRA5, MYBL1, MYH10,
NAT1, NDN, NEDD9, NHERF1, NIPSNAP2, NOL11, NOTCH2, NPY1R, NR2F1, NR2F2, NR3C1, NREP, NRN1, NSL1, NUP43, OXTR, PBX1, PCF11, PCNA, PDCD4, PDGFC, PDLIM3, PEG10, PEX11B, PEX3,
PIP4K2B, PLAAT4, PLAC8, PLAT, PLEKHF2, PLK1, PNMA8A, POLG2, PRKAR2B, PRKCB, PRSS23, PTCH1, PTGIS, PTTG1, RAB11FIP1, RARRES1, RASSF2, RBP1, RECK, RGS13, RGS2, RHOT1, RNF128, RPA3, RRP1B,
RRS1, SALL2, SCP2, SEC23A, SEPHS1, SERPINB9, SERPINE2, SFRP1, SH3BGRL, SKP2, SLC3A1, SLC4A4, SMARCA1, SNX10, SORL1, SPARC, SPON1, SPTSSA, SRPX, SRSF1, ST6GALNAC5, STMN1, SUB1, TCF21, THYN1,
TMEM106C, TNC, TNFSF10, TNS3, TOP2A, TRAPPC4, TRIM14, TSPAN12, TSPAN13, TSPAN5, TSPAN6, TUBA1A, TUBB6, TXNIP, UBE2N, UBR7, VRK1, WWTR1, ZBED2, ZBTB18, ZCCHC24, ZNF22
